Gene list: BRD-K04853698_LDN-193189_SKBR3_24_h_3.33_um
Species: Homo sapiens
Database: Harmonizome dataset LINCS L1000 CMAP Signatures of Differentially Expressed Genes for Small Molecules
Set type: small molecule perturbation
Association: gene-small molecule associations by differential expression of gene following small molecule perturbation
Measurement: gene expression by L1000 assay

Increased expression (113):
- OSER1 (oxidative stress responsive serine rich 1)
- IFI27 (interferon alpha inducible protein 27)
- TRIB2 (tribbles pseudokinase 2)
- TAP1 (transporter 1, ATP binding cassette subfamily B member)
- TSPAN3 (tetraspanin 3)
- RPS4Y1 (ribosomal protein S4 Y-linked 1)
- HSPA1A (heat shock protein family A (Hsp70) member 1A)
- RUBCNL (rubicon like autophagy enhancer)
- WASHC4 (WASH complex subunit 4)
- BTN3A2 (butyrophilin subfamily 3 member A2)
- CYP1A1 (cytochrome P450 family 1 subfamily A member 1)
- 1060P11.3
- DNAJB9 (DnaJ heat shock protein family (Hsp40) member B9)
- IRF1 (interferon regulatory factor 1)
- CHI3L1 (chitinase 3 like 1)
- TNIP1 (TNFAIP3 interacting protein 1)
- CEMIP2 (cell migration inducing hyaluronidase 2)
- DRAM1 (DNA damage regulated autophagy modulator 1)
- CCL20 (C-C motif chemokine ligand 20)
- CXCL10 (C-X-C motif chemokine ligand 10)
- ISG15 (ISG15 ubiquitin like modifier)
- LEF1 (lymphoid enhancer binding factor 1)
- SAT1 (spermidine/spermine N1-acetyltransferase 1)
- MAP1LC3B (microtubule associated protein 1 light chain 3 beta)
- RGS2 (regulator of G protein signaling 2)
- GBP1 (guanylate binding protein 1)
- GADD45A (growth arrest and DNA damage inducible alpha)
- DUSP5 (dual specificity phosphatase 5)
- ZMAT3 (zinc finger matrin-type 3)
- ZNF281 (zinc finger protein 281)
- KDM5D (lysine demethylase 5D)
- ZNF586 (zinc finger protein 586)
- PHLDA2 (pleckstrin homology like domain family A member 2)
- PFDN4 (prefoldin subunit 4)
- CCND1 (cyclin D1)
- CD3D (CD3 delta subunit of T-cell receptor complex)
- ITGAV (integrin subunit alpha V)
- STAT1 (signal transducer and activator of transcription 1)
- MBNL2 (muscleblind like splicing regulator 2)
- INHBA (inhibin subunit beta A)
- TBX3 (T-box transcription factor 3)
- SOD2 (superoxide dismutase 2)
- CHPT1 (choline phosphotransferase 1)
- PLAU (plasminogen activator, urokinase)
- DUSP4 (dual specificity phosphatase 4)
- IER5 (immediate early response 5)
- AGO2 (argonaute RISC catalytic component 2)
- HLA-F (major histocompatibility complex, class I, F)
- HSPA6 (heat shock protein family A (Hsp70) member 6)
- DNAJB1 (DnaJ heat shock protein family (Hsp40) member B1)
- GBP2 (guanylate binding protein 2)
- CD99 (CD99 molecule (Xg blood group))
- DDX3Y (DEAD-box helicase 3 Y-linked)
- ISG20 (interferon stimulated exonuclease gene 20)
- SPTBN1 (spectrin beta, non-erythrocytic 1)
- HLA-B (major histocompatibility complex, class I, B)
- PTP4A1 (protein tyrosine phosphatase 4A1)
- MMP12 (matrix metallopeptidase 12)
- PSMB8 (proteasome 20S subunit beta 8)
- HMOX1 (heme oxygenase 1)
- CXCL8 (C-X-C motif chemokine ligand 8)
- LRP4 (LDL receptor related protein 4)
- GPRC5A (G protein-coupled receptor class C group 5 member A)
- PLK2 (polo like kinase 2)
- BAG3 (BAG cochaperone 3)
- SP140L (SP140 like nuclear body protein)
- PDGFC (platelet derived growth factor C)
- CHORDC1 (cysteine and histidine rich domain containing 1)
- IRS2 (insulin receptor substrate 2)
- CFB (complement factor B)
- IL2RG (interleukin 2 receptor subunit gamma)
- MICB (MHC class I polypeptide-related sequence B)
- LBP (lipopolysaccharide binding protein)
- MMP1 (matrix metallopeptidase 1)
- ARL4C (ARF like GTPase 4C)
- DENND5A (DENN domain containing 5A)
- HSPH1 (heat shock protein family H (Hsp110) member 1)
- ADM (adrenomedullin)
- HLA-E (major histocompatibility complex, class I, E)
- HSPE1 (heat shock protein family E (Hsp10) member 1)
- ITM2C (integral membrane protein 2C)
- FGF13 (fibroblast growth factor 13)
- PSMB9 (proteasome 20S subunit beta 9)
- ERO1A (endoplasmic reticulum oxidoreductase 1 alpha)
- TNFAIP3 (TNF alpha induced protein 3)
- BIRC3 (baculoviral IAP repeat containing 3)
- ALDH1A3 (aldehyde dehydrogenase 1 family member A3)
- CXCL11 (C-X-C motif chemokine ligand 11)
- IFITM1 (interferon induced transmembrane protein 1)
- HLA-G (major histocompatibility complex, class I, G)
- IER3 (immediate early response 3)
- IFIT3 (interferon induced protein with tetratricopeptide repeats 3)
- ZNF91 (zinc finger protein 91)
- BHLHE40 (basic helix-loop-helix family member e40)
- SP110 (SP110 nuclear body protein)
- NR3C1 (nuclear receptor subfamily 3 group C member 1)
- JMJD6 (jumonji domain containing 6, arginine demethylase and lysine hydroxylase)
- TFPI (tissue factor pathway inhibitor)
- HLA-C (major histocompatibility complex, class I, C)
- EEF1A2 (eukaryotic translation elongation factor 1 alpha 2)
- SMAD3 (SMAD family member 3)
- SLCO4A1 (solute carrier organic anion transporter family member 4A1)
- SQSTM1 (sequestosome 1)
- ICAM1 (intercellular adhesion molecule 1)
- ZEB1 (zinc finger E-box binding homeobox 1)
- HBEGF (heparin binding EGF like growth factor)
- CASP7 (caspase 7)
- GAL (galanin and GMAP prepropeptide)
- CEMIP (cell migration inducing hyaluronidase 1)
- FAT1 (FAT atypical cadherin 1)
- PTGES (prostaglandin E synthase)
- DUSP1 (dual specificity phosphatase 1)
- GDF15 (growth differentiation factor 15)

Decreased expression (101):
ADGRL2, ADIRF, ALDH1A1, AP2M1, AP2S1, ARMCX2, ARPC1B, ASRGL1, CAST, CCNA2, CD24, CD36, CD52, CDC20, CELSR2, CX3CR1, CXCL12, DAG1, DCXR, DECR1, DENND2D, ECI1, EHD2, EIF4EBP1, ENPP2,
EPHX1, ERBB3, FABP4, FASN, FHL1, FRMD4B, GPD1L, GRB14, HLF, HMG20B, IARS2, ID1, ID2, IGL, IMPA2, JCHAIN, KAZN, KLK11, KRT14, LAPTM5, LIG1, MATN2, MGP, MSRB2, NET1,
NHERF1, NMU, NPY1R, P4HTM, PAFAH1B3, PAK4, PBX1, PDZRN3, PEG10, PGRMC1, PHGDH, PLXNB2, PNKP, PRAF2, PRKCD, PTGS1, RBKS, RPA1, S100A11, S100A4, SCD, SCGB2A1, SCGB2A2, SCNN1A, SERPINB3,
SERPINE1, SLC37A4, SORT1, SPDEF, SPINT2, SPON1, SREBF1, STUB1, TACSTD2, TAX1BP3, TECR, TIE1, TJP2, TMSB15A, TNS1, TP53, TPSB2, TSPAN4, TTC39A, UCP2, VCAN, VTCN1, VWF, XBP1, XIST,
ZFP36L2
